# CDIPT

Organism: Homo sapiens
Source: Harmonizome dataset LINCS L1000 CMAP CRISPR Knockout Consensus Signatures
Set type: gene perturbation
Association: gene-gene associations by differential expression of gene A following perturbation of gene B
Measurement: gene expression by L1000 assay

CDP-diacylglycerol--inositol 3-phosphatidyltransferase. Phosphatidylinositol breakdown products are ubiquitous second messengers that function downstream of many G protein-coupled receptors and tyrosine kinases regulating cell growth, calcium metabolism, and protein kinase C activity. Two enzymes, CDP-diacylglycerol synthase and phosphatidylinositol synthase, are involved in the biosynthesis of phosphatidylinositol. Phosphatidylinositol synthase, a member of the CDP-alcohol phosphatidyl transferase class-I family, is an integral membrane protein found on the cytoplasmic side of the endoplasmic reticulum and the Golgi apparatus. Several transcript variants encoding different isoforms have been found for this gene. [provided by RefSeq, Nov 2013] (NCBI Entrez Gene Database, 10423)

Increased expression (250):
NFKBIE, ASRGL1, PROM1, MAP7, KLK10, CHP1, ESRP1, PTGIS, CA2, MMP12, GCH1, F2RL1, CALD1, IKZF1, HSPA2, EHF, GATA6, ADAM28, MYRF, GPX2, STK10, AHNAK2, IRF1, XIC, TMEM176B,
LGALS4, LEFTY1, RARRES1, UGT2B15, CALB1, CD200, ALDH1A1, XPO7, SLC12A2, TXNIP, MMP9, CST1, SCAMP1, KLK6, SCGB2A1, ITGA6, AOC1, EIF5A, TFRC, UGT2B17, IRF6, ADH1C, TMEM176A, LCN2, SERPINA3,
KLK8, ALDH1A3, PLCL2, KHDRBS3, MAN1A1, GMDS, TNFAIP3, CCL14, KLF6, PKP2, EEF1D, AMMECR1, MARCKS, CXCL1, CEL, GREM1, LAMP5, ADGRL2, GPR37, EPCAM, MXRA5, GATM, RASSF1, FZD3, ARHGAP32,
AHCY, TSPAN8, SERPINB5, ENPP2, PI3, SULF1, GALNT3, IVNS1ABP, TFF3, FERMT1, CLEC2B, CDH1, PNN, APOL1, MBL2, SORL1, TLCD3A, S100A7, SLC44A4, LAMC2, SERPINA5, AEBP1, PTHLH, PEG3, DLST,
FCGBP, RASSF2, OLFM4, F2R, TFF1, LPIN1, FILIP1L, SPON1, CXCL10, S100A8, ZNF165, RIPK2, RAB23, TESC, SDC1, MTUS1, BCL11A, SCNN1A, SAP18, S100A14, HSD17B2, CCL11, IER5, PDGFD, ERAP2,
DMTF1, ITPKB, ERMP1, TSPYL5, CXCL9, INSR, MFAP5, GTF2I, OPTN, EMX2, HTR2B, STMN2, OXA1L, DEFB1, KLK11, GASK1B, RBM39, NEBL, TGFBR2, CHCHD7, ZBTB10, KLK7, TUBB2A, EIF2S3, AZIN1,
PDZK1IP1, DNAJA1, PALLD, MECOM, CHRNA3, TMPRSS4, PRKCQ, AP1S1, LYN, HGD, RAB25, KLF4, B4GALT4, IDH2, VNN1, HSP90B1, MYO1B, ACSM3, TRPM4, CFTR, MYO1E, LIMK2, PLSCR4, FA2H, ZFP36L2,
ACKR3, DDX11, CRABP1, WNT2, UGT2B28, CXCL12, STEAP1, PRAME, AHNAK, ITGA4, MYB, SOSTDC1, PGAP4, PDCD4, INSM1, CDH17, ADAP1, ITM2C, CERS6, PLAT, DTX4, UGT8, CLCA1, AK4, MUC5B,
ETS2, PLAU, TRIM22, MEX3C, COL10A1, PLPP2, SLC39A8, PRSS3, NDRG1, TCIM, LIPG, NEAT1, MFSD6, ZW10, WNT4, RECK, PPP1R13B, CD53, GSTP1, HAL, CYB5R2, SERPINB6, MEIS1, DDHD2, SCARB2,
ABCB1, MCL1, TNFSF4, PAWR, ATP2A2, TMEM144, CNTN1, VLDLR, CXCL3, FXYD3, HEPH, EXOC5, TCF12, HSPA4L, VSNL1, SQOR, ATF5, GPR87, CLTB, LAMB1, TOX3, LAIR1, KCNJ2, NSG1, STX7

Decreased expression (249):
ADI1, CD9, JCHAIN, SIRT3, KRT18, MET, MT1E, FABP4, DHDDS, NIBAN1, MT1X, ZBTB16, ARG2, STC2, COL6A3, GPRC5A, NR4A2, CFD, CSGALNACT1, CDKN2A, POSTN, TM4SF1, RPS4Y1, BANK1, RHOB,
IFI44, AIM2, CHI3L2, ADIPOQ, APOBEC3B, CCN3, C5AR1, LGALS3, HMG20B, MCUR1, PDGFC, ZBTB18, THAP11, SRGN, KYNU, NTRK2, TGFBI, VWF, DHRS2, HTATIP2, TXNDC9, ID1, CD55, PGGHG, MT1HL1,
TFPI2, IL7R, NR2F1, IFIT1, HBB, CYP1B1, ASNS, ISG15, EIF1AY, AZGP1, APOB, TOMM34, IFI44L, SIX1, EMP3, PLIN2, ALOX5, CLDN5, MXI1, RCBTB2, LHFPL6, ANPEP, ABCC3, GPX3, GLRX2,
TRIB3, NID1, LRRC17, EPS8, PLPP3, LMO3, TPSAB1, MT1H, CTBS, MOK, MAOA, TNNC2, POLR2D, PIP, DNAJA3, MT1G, HK2, RPA3, MGP, MGRN1, ELN, TAX1BP3, H1-0, COMT, SLN,
ICAM2, GLIPR1, PHLDA1, KRT17, HHEX, CASP10, MT2A, P3H2, F13A1, SDC4, MALL, CITED1, PLIN1, PDE4A, OAS1, RAB8A, TGFB1, RBM47, ACTA1, PRKAR2B, SMYD3, MYBPC1, RB1, RBM34, COL4A3,
NOTCH3, PPBP, SIX2, ITPRID2, LY96, FN1, NMB, CKM, USP13, SOCS3, TAGLN, NR4A1, SLC2A3, TFPI, SPARCL1, CADM1, SLC6A8, ABAT, HBD, LY6E, FCGR2B, ADGRF5, NME4, ACTC1, GPR65,
GSDME, EHD2, BDNF, DENND5A, TIMP1, HPSE, PPL, APOLD1, PLEKHA5, GNG11, DUSP5, CPA3, PPP1R3C, MGAM, RAB38, TSC22D1, RYR1, ENAH, DAP, BIN1, RXRA, DYNLL1, SNX10, LPAR6, TBC1D9,
ARHGDIB, FOLR1, KCTD5, PTP4A3, YME1L1, PLK2, INHBB, COLEC12, FASTKD3, MSRB1, TNNI2, HSPB8, FGG, EMP1, DCLK1, GSPT1, AHSG, CIB1, CCNH, PKM, ITGA8, BRD3OS, PNPLA2, TSPAN7, RTN2,
ATP1A2, A2M, MXRA7, ITGAE, EEF1A2, MMP1, RNF128, ADAM9, BCAS3, VEGFC, DSTN, PTN, SULT1A1, CRISP3, MEOX1, NOTCH2, ITGBL1, NFIC, CAMK1, CPB1, COL1A1, ARID1A, GALNT1, CHMP6, FAM110B,
LYPD1, NGRN, ARNT2, PEG10, CR2, GPX4, ECI1, BGN, LCP1, NETO2, IL6, PRKAR1A, CD86, MAD2L1, LYPLA1, EOLA1, STK39, ACD, TALDO1, GPC3, MAGEB2, MAZ, PMP22, APOA2

Link: https://ncbi.nlm.nih.gov/gene/10423
